Organism: Homo sapiens
Source: Harmonizome dataset LINCS L1000 CMAP Signatures of Differentially Expressed Genes for Small Molecules
Set type: small molecule perturbation
Association: gene-small molecule associations by differential expression of gene following small molecule perturbation
Measurement: gene expression by L1000 assay

Increased expression (52):
SH3GLB1, CD9, CLTC, MAGEA6, PPP1R16B, MT1X, PRSS2, POSTN, EGR1, SQSTM1, CEACAM6, SAT1, ASNS, PDGFA, CHGB, CHI3L1, PTPRN2, F2RL1, GEM, RNASE1, IER3, ZFP36, KLF6, S100A6, NR4A1,
THBS1, 1060P11.3, PRR7, MT1F, GATA6, PHLDA1, CRISP3, PRSS3, CHIC2, SMAD3, S100A11, ME2, NEAT1, MAGEA3, BCL2A1, VNN1, IVNS1ABP, TPD52L1, MBP, SPINK1, SERPINE1, LXN, LIF, CD55, MBNL2,
SLC2A3, CXCL11

Decreased expression (47):
PRKCA, BST2, TNFSF10, COQ2, TRIM22, CASP6, TRIM14, MRM2, HEXIM1, GATM, ATP6V0E1, HOXC6, KIF20A, NDRG2, DUSP3, PRPF4, ASS1, NR2F1, CRIP1, PEX11A, FRZB, KAZN, FGFR4, TMEM47, NR2F2,
CCNF, MTDH, TXNDC9, IMPA2, FASTKD5, GAS1, DNAJB6, PIK3R1, CSRP2, MAOB, ADH1B, C7, HSPA2, TFAP2A, PARP2, ADH5, EFNB2, PDXK, TUBA4A, HLA-DQA1, MYBPC1, SORD

Gene set: BRD-K19146323_-666_HEPG2_6.0_h_10.0_um
